# FLI1 KD HUMAN GSE27524 CREEDSID GENE 1608 UP

Organism: Homo sapiens
Source: ChEA3 benchmark signatures
Content: genes that go up after a single transcription factor is knocked out, knocked down or overexpressed (GEO study)

Genes (300):
ABHD4 ADA ADD3 ADGRL2 ADM AFDN-DT AHNAK2 ANGPT1 ANKRA2 ANKRD13C-DT ANO10 ANXA4 APH1B ARHGAP29 ARHGAP44 ARHGEF17 ARID5B ARMCX1 ARSJ ASNS ATP2B1 ATP2B4 BBOF1 BEND5 BGN
BMP5 CA12 CALD1 CCNG2 CDC42EP3 CDH10 CDH2 CHAC1 CHST2 CLEC2B CLIP3 CLU COL1A2 COL3A1 COL5A2 COL6A3 CRABP2 CREB3L1 CRYAB CRYBG1 CTH CUL7 CXCL12 CXCL14 CYP1B1
DAAM2 DCLK1 DDIT3 DDIT4 DDX60 DIAPH3 DKK1 DLX2 DNAH7 DNAJC15 DPYD DZIP3 EHD3 EMP1 ENC1 EPS8 ETHE1 EYA1 FAM110B FAM114A1 FAP FAR2 FBN1 FDFT1 FILIP1L
FLRT1 FOXC1 FOXO1 FRMD4A GAP43 GAS2 GAS7 GDF15 GEM GMPPA GNAI1 GPNMB GSDME GSE1 GSTT1 GUCY1A2 H1-0 H2BC21 HDAC5 HEBP2 HEY1 HMGCL HMGCS1 HMOX1 HOXB2
HS1BP3 IFI44L IFIT1 IFT70A IGFBP3 IGFBP5 IL10RB IL7R INHBE INPP4B INSIG1 IQGAP2 ITGA4 ITGA6 ITPR1 ITPRID2 JUP KANSL1L KAT6B KCNMB4 KDM5B KIFAP3 KLHL24 LAMA5 LAMC1
LARP6 LGR4 LIPA LOX LRP10 LRRC17 LXN LYRM9 MANBA MAP3K7CL MARCKS MCTP1 MEF2C MEIS2 MFAP4 MGP MICAL1 MME MOSPD2 MSRB2 MT1H MT1HL1 MT1X MT2A MTUS1
MVP MXD4 MYLIP MYLK MYO18A NBEA NBR1 NEFL NEFM NES NID2 NOTCH2NLA NR3C1 NREP NUPR1 NYNRIN OLFML2A OPTN ORAI3 P4HA2 PALLD PAX6 PCK2 PCTP PDGFRA
PDGFRB PDGFRL PDLIM1 PEG10 PHF21A PHLDA1 PI15 PIGV PIP4K2A PIR PITX2 PKIA PLA2G4A PLAC1 PLAT PLAU PLD1 PLK2 PNRC1 POSTN PPFIBP1 PPP1R26 PPP1R3C PPP1R9A PRPH
PRSS23 PSD3 PTGS2 PTX3 QPRT RAB8B RBMS3 RFTN1 RFX3 RGS16 RGS20 RHOBTB1 ROBO1 RPS6KA2 RPS6KA5 S100A10 S100A4 SASH1 SAT1 SELENBP1 SEMA3A SERPINE1 SH3BP5 SIGLEC15 SLAMF1
SLC12A8 SLC17A5 SLC2A14 SLC30A1 SLC5A3 SMAD3 SNAI2 SOBP SORL1 SOSTDC1 SOX9 SPARCL1 SPATA20 SPATA6 SPATA7 SPOCK1 SPP1 SPRY1 SPRY2 SREBF1 SSBP2 STC1 STK17B STON1 STXBP1
SULT1E1 SUPT3H SYK SYT11 TACC2 TCF7L1 TCF7L2 TDO2 TENM3 TFAP2B TFPI TGFB1I1 TGFBI TGFBR3 THSD7A TIMP4 TLE1 TLE4 TM7SF2 TMEM100 TMEM14A TMEM158 TMEM187 TMEM45A TP53I3
TPCN1 TPK1 TRAF3IP2 TRIB3 TRIL TRO TRPS1 TSC22D1 TSPAN31 TSPAN5 TTLL1 TYRP1 UBE2H UNC5C VCAM1 VLDLR WBP1L ZBTB38 ZC2HC1A ZCCHC24 ZFHX4 ZIC1 ZKSCAN7 ZNF423 ZNF804A
